# CPC007 MCF7 24H-ncgc00183690-01-10.0

Organism: Homo sapiens
Source: Enrichr library LINCS L1000 Chem Pert
Set type: genes differentially expressed after treatment with a drug or compound
Resource: https://clue.io/

Up-regulated or higher (74):
- AASS (aminoadipate-semialdehyde synthase)
- ADCYAP1 (adenylate cyclase activating polypeptide 1)
- ADH5 (alcohol dehydrogenase 5 (class III), chi polypeptide)
- AMDHD2 (amidohydrolase domain containing 2)
- APBA1 (amyloid beta precursor protein binding family A member 1)
- APOE (apolipoprotein E)
- ARID5B (AT-rich interaction domain 5B)
- ARIH1 (ariadne RBR E3 ubiquitin protein ligase 1)
- BAG4 (BAG cochaperone 4)
- BMP10 (bone morphogenetic protein 10)
- C11orf71 (chromosome 11 open reading frame 71)
- C1orf35 (chromosome 1 open reading frame 35)
- CACNB2 (calcium voltage-gated channel auxiliary subunit beta 2)
- CCDC59 (coiled-coil domain containing 59)
- CEP68 (centrosomal protein 68)
- CEP76 (centrosomal protein 76)
- CFH (complement factor H)
- CLDN15 (claudin 15)
- CLN8 (CLN8 transmembrane ER and ERGIC protein)
- CLU (clusterin)
- CPD (carboxypeptidase D)
- CPN2 (carboxypeptidase N subunit 2)
- CYP51A1 (cytochrome P450 family 51 subfamily A member 1)
- DMWD (DM1 locus, WD repeat containing)
- DTL (denticleless E3 ubiquitin protein ligase adapter)
- ENSA (endosulfine alpha)
- EPOR (erythropoietin receptor)
- EPS15 (epidermal growth factor receptor pathway substrate 15)
- ERG (ETS transcription factor ERG)
- GRN (granulin precursor)
- GYS1 (glycogen synthase 1)
- HIGD1B (HIG1 hypoxia inducible domain family member 1B)
- HNRNPA3 (heterogeneous nuclear ribonucleoprotein A3)
- HSPH1 (heat shock protein family H (Hsp110) member 1)
- HUNK (hormonally up-regulated Neu-associated kinase)
- HUS1 (HUS1 checkpoint clamp component)
- IDUA (alpha-L-iduronidase)
- IL22RA1 (interleukin 22 receptor subunit alpha 1)
- INTS9 (integrator complex subunit 9)
- INVS (inversin)
- JUN (Jun proto-oncogene, AP-1 transcription factor subunit)
- KDM4C (lysine demethylase 4C)
- KIRREL1 (kirre like nephrin family adhesion molecule 1)
- KRT5 (keratin 5)
- LDLRAP1 (low density lipoprotein receptor adaptor protein 1)
- LILRB3 (leukocyte immunoglobulin like receptor B3)
- LLPH (LLP homolog, long-term synaptic facilitation factor)
- LOXL1 (lysyl oxidase like 1)
- MELK (maternal embryonic leucine zipper kinase)
- MIA2 (MIA SH3 domain ER export factor 2)
- MVB12B (multivesicular body subunit 12B)
- NCR1 (natural cytotoxicity triggering receptor 1)
- OAT (ornithine aminotransferase)
- PATJ (PATJ crumbs cell polarity complex component)
- PAX8 (paired box 8)
- PKP3 (plakophilin 3)
- PLCE1 (phospholipase C epsilon 1)
- POLR2I (RNA polymerase II subunit I)
- PRCP (prolylcarboxypeptidase)
- PROS1 (protein S)
- PTK2B (protein tyrosine kinase 2 beta)
- RENBP (renin binding protein)
- RNF34 (ring finger protein 34)
- SHB (SH2 domain containing adaptor protein B)
- SLC14A2 (solute carrier family 14 member 2)
- SMC1A (structural maintenance of chromosomes 1A)
- SNCA (synuclein alpha)
- SORBS3 (sorbin and SH3 domain containing 3)
- ST8SIA3 (ST8 alpha-N-acetyl-neuraminide alpha-2,8-sialyltransferase 3)
- SYNGR3 (synaptogyrin 3)
- UBQLN2 (ubiquilin 2)
- WASHC4 (WASH complex subunit 4)
- ZWILCH (zwilch kinetochore protein)
- ZWINT (ZW10 interacting kinetochore protein)

Down-regulated or lower (49):
- ACAT1 (acetyl-CoA acetyltransferase 1)
- AFM (afamin)
- APOC4 (apolipoprotein C4)
- ARAP2 (ArfGAP with RhoGAP domain, ankyrin repeat and PH domain 2)
- ARHGAP35 (Rho GTPase activating protein 35)
- ASGR2 (asialoglycoprotein receptor 2)
- ASMT (acetylserotonin O-methyltransferase)
- ATP2B2 (ATPase plasma membrane Ca2+ transporting 2)
- ATP6V1D (ATPase H+ transporting V1 subunit D)
- ATXN7L1 (ataxin 7 like 1)
- BBS4 (Bardet-Biedl syndrome 4)
- BRCA2 (BRCA2 DNA repair associated)
- CAPNS1 (calpain small subunit 1)
- CASP10 (caspase 10)
- CCHCR1 (coiled-coil alpha-helical rod protein 1)
- CD320 (CD320 molecule)
- CD7 (CD7 molecule)
- CDC6 (cell division cycle 6)
- CEP135 (centrosomal protein 135)
- CHD3 (chromodomain helicase DNA binding protein 3)
- CLCN7 (Cl-/H+ antiporter 7)
- COPB2 (coat protein complex I subunit beta 2)
- CXCL2 (C-X-C motif chemokine ligand 2)
- DBP (D-box binding PAR bZIP transcription factor)
- DSP (desmoplakin)
- EGFR (epidermal growth factor receptor)
- ELK4 (ETS transcription factor ELK4)
- FAM13A (family with sequence similarity 13 member A)
- FAM215A (family with sequence similarity 215 member A)
- FLAD1 (flavin adenine dinucleotide synthetase 1)
- GABRR2 (gamma-aminobutyric acid type A receptor subunit rho2)
- HYOU1 (hypoxia up-regulated 1)
- IFNA2 (interferon alpha 2)
- IGSF3 (immunoglobulin superfamily member 3)
- KLHL21 (kelch like family member 21)
- LSM14A (LSM14A mRNA processing body assembly factor)
- MNAT1 (MNAT1 component of CDK activating kinase)
- OXCT1 (3-oxoacid CoA-transferase 1)
- STAT5B (signal transducer and activator of transcription 5B)
- TIMELESS (timeless circadian regulator)
- TM9SF3 (transmembrane 9 superfamily member 3)
- ZNF783 (zinc finger protein 783)
- ZNF79 (zinc finger protein 79)
- ZNHIT2 (zinc finger HIT-type containing 2)
- ZNHIT6 (zinc finger HIT-type containing 6)
- ZPBP (zona pellucida binding protein)
- ZSCAN12 (zinc finger and SCAN domain containing 12)
- ZSCAN16 (zinc finger and SCAN domain containing 16)
- ZYX (zyxin)
